# CPC006 SNUC5 6H-hli 373-10.0

Organism: Homo sapiens
Source: Enrichr library LINCS L1000 Chem Pert
Set type: genes differentially expressed after treatment with a drug or compound
Resource: https://clue.io/

Up-regulated or higher (88):
AARS1, ABCC6, ADCK2, AHCYL2, ALOX5AP, APOOL, ARHGAP19, ARHGAP22, ATP6V0A1, ATP6V0E1, ATXN1, BBIP1, BICD1, C1orf56, CCNB1, CDC14A, CLCN4, CNOT7, COPZ1, COX7A2, COX7B, CYP1A2, DCAF11, DOCK6, DTNA,
DYNC1LI2, EGFR, FGFR4, HAVCR1, IDH3A, IFNA14, ITGB3, IVD, KAT7, KBTBD11, KCNA3, KCNMA1, KDM6A, KHDRBS3, KIF22, KRT13, LAMC3, LAMP2, LGALS8, LGR4, MFSD1, NEU2, NOP14-AS1, NPAS2, NPBWR2,
NPR2, NPR3, NR2F6, NRIP3, NRSN2, NRTN, NTRK2, OR10J1, P2RY14, P2RY2, PDE4DIP, PMPCA, PNLIPRP2, PPFIBP2, PPIA, PPP2R5D, PRKG1, PRY, PTPN13, RARB, RBCK1, REEP4, RENBP, RIPOR1, RPA1,
RREB1, SEC63, ST3GAL6, SYNRG, TAF1D, TAF6, TCF3, TMPRSS3, TPI1, ZNF10, ZSCAN18, ZSCAN2, ZWILCH

Down-regulated or lower (95):
BNIP3L, STAT5B, KAT6A, NUS1P3, JADE2, FKBP4, CORIN, ASH1L, HDAC6, CCN2, CLDN14, AHNAK, NNT, DSG2, CCHCR1, ATXN7L1, DNAI2, HPRT1, CLEC16A, BRCA2, DMAC2, CYP27B1, HLTF, HEBP1, ANKRD36BP2,
AQP1, H3C11, FGFR2, NPEPL1, ADAM28, CFAP410, BTC, DNAJA3, RECK, CEP83, ALX3, SH3BP5, ARHGAP25, CHIC2, SMNDC1, CCDC40, BSPRY, CENPC, HFE, CREB3L1, BABAM2, MAPKAPK2, ESRRA, H3C12, CARMIL1,
FAM149B1, JMJD6, HNRNPH2, EML3, CERS4, TCERG1, CYLD, CREBL2, KLHL21, RAB31, ABCF1, EGFR, AMDHD2, BHLHE40, GJB1, NOSIP, ZNF586, HBS1L, APOC4, DDX3X, ZNF862, FMO2, CLDN7, HOOK1, HSPH1,
ATG9A, PGRMC1, PAX8, AP1M2, SCP2, ARPC2, AURKA, CNTLN, METRN, CYP2A7, IARS2, RAB11B, TASOR2, NOP16, HAND2, AMACR, ATP6V1E1, HLF, ACRV1, ASGR2
